Set: BRD-K71647210
Species: Homo sapiens
Database: Harmonizome dataset LINCS L1000 CMAP Chemical Perturbation Consensus Signatures
Set type: small molecule perturbation
Association: gene-small molecule associations by differential expression of gene following small molecule perturbation
Measurement: gene expression by L1000 assay

Increased expression (398):
ZBTB24, ABCD2, WRNIP1, TLL1, CNTN5, SCAND1, TMX2, F2RL3, ACE2, RAB11FIP3, SLC75A1, PCDHA2, RAVER2, GBA3, FCGR1A, SLC5A12, CDY1, MCF2L2, TBX3, DIO2, ZNF205-AS1, PCLO, LINC01587, PPBPP2, OR2W1,
GABRA2, SMIM2, ZNF157, TRPC6, MPPED2, BPESC1, KL, RAG2, SULT1E1, SLC7A9, TEX14, SLC10A2, KLF8, EWSR1, PMM2, CNTN6, VHL, ZNF235, LRP2, CPLANE1, PLEKHA5, MC4R, AQR, FLT1, MEP1B,
DPEP1, TSPAN12, CCDC144A, ADCY10, FAM13C, THNSL1, ZNF189, ADAMTS20, IDI2-AS1, CA1, FZD4, DCLK2, KXD1, PCDHB8, VIP, ARMC9, AGBL3, IQCH, BAIAP2L2, OR2B2, SLC22A2, SMPDL3A, AMOT, POU4F2, SLC25A6,
PTPRD, KBTBD11, THAP9, CYLC1, DEFA5, HMGN5, QPCTL, SCRN3, SNTG2, KRTAP4-7, GUCY2F, TRPA1, SOX30, HOXD1, BRWD1, LRRC19, PCSK5, TLR3, BBOX1, NOX4, DNTT, FGL2, MORC1, CDH5, GTPBP10,
MAEA, MTTP, HSD3B1, NBEA, ZNF480, SLC47A1, NELL1, PDE6C, CYP19A1, CRYBG1, ACD, ENPEP, KCNJ16, NOX3, TNN, R3HCC1L, ZNF770, MTMR7, TUBGCP5, ZNF571, MYEF2, MGAT4C, RBM34, SPATA31F2P, SLC12A3,
CLCA3P, CASP1, ZNF471, SLC2A11, TAC1, L1TD1, ANKRD40CL, COMMD4, CD36, CXCL14, LINC00939, NDUFB2-AS1, FBLN5, RUNX1T1, NPY2R, ADGRV1, TRADD, H4C1, PIH1D1, HNF4G, TRPC5, HRH4, SYCE1L, EDN3, ADAMTS3,
ADGRB3, RARS2, CFD, POLG2, ENOX1, GIPC2, DHFRP3, UBE3B, MRPS14, MROH9, GPR22, MYRIP, ANKRD36BP2, TNP2, VENTXP1, CRYBG3, OR2J2, GOLGA6A, THPO, LGALS13, PPEF2, HIRA, MAB21L1, ZNF234, TBC1D30,
LCT, TRPM3, HMG20B, SLC13A1, ZNF80, PART1, ZNF682, RPE65, ZNF674, H1-10, ARHGDIB, CDH9, TCF25, ZNF702P, ATP5MC2, SNRK, NAALADL1, FAIM, TMEM268, ZNF407, MMP11, PARP6, ERG, ACOX3, CCDC82,
TPH1, MFSD12, TAS2R8, NECTIN3, NR1H4, GLP2R, TUBB4B, PCDHGB6, KCNV1, AQP3, ZKSCAN7, SYNJ2BP, KNOP1, SLC5A1, PRKG1, KRT36, TXNRD2, LHCGR, SETD4, LRP1B, ZNF711, HNRNPA3P1, ZNF154, CIAPIN1, IFNA16,
GARNL3, BCAP31, SEMA6A, GRM6, PTPRG, RFPL1, FAM193A, FAM186A, MCM5, NALF1, JRKL, KRTAP9-9, APRT, TAAR2, POLR3B, FAM135A, GABRG2, MAGEB3, HELZ, TBC1D19, SLC18A1, BRCA2, PEX12, CDH2, STAMBPL1,
MYT1L, IFNA8, SLC28A2, CYP7A1, DCAF1, BRINP3, EMCN, FMO1, PTH, GAK, SNCAIP, RRH, GRM3, FBXL7, CCDC121, GOLGA1, MYO7B, POLR2E, AP5Z1, PDGFRL, SMPD2, CFAP44, CD1E, HAVCR1, CLCN5,
NAT8B, PRSS16, TMEM144, ASB4, RNH1, HTN3, FAM13A, SGCG, APOBEC1, GMEB2, LONP2, ZNF512B, IPPK, PGLS, BEAN1, SPRYD7, SLC34A2, OSBPL10, OR2F2, HCRTR2, TNFSF13B, SLC25A31, TAS2R16, PTPRE, NAA40,
PCGF3, SEC63, OCEL1, ARAP2, PNPLA4, OAZ1, PSMB10, HHLA2, SBSPON, DBP, RNF185, CANT1, PDE12, TSHR, NELFA, PDZRN4, NLGN1, USE1, ADAMTS5, AMELX, FRK, MFNG, CEP112, KRTAP1-3, QDPR,
LPCAT1, KDR, ZBTB10, THSD4, NANOG, MYCT1, ZNF696, PTGES3, WWC1, CACNA1C, RORB, ADAM3A, FOXF2, TTC17, ZNF112, GALR2, CTAGE1, PIGG, MAP3K7CL, PKIG, MMP12, KLHL23, UGT2A3, NDN, ZNF492,
BAHCC1, CNDP2, ZNF549, ROGDI, LEP, ZNF573, KCNV2, PELI2, PDZK1IP1, KIAA0408, TAS2R13, CARMIL1, FAM13B, SEMA6D, DDX17, FGF14, TMPRSS11E, GFM1, ECI1, SLITRK2, VSTM4, TNFSF10, LPAR4, XIAP, CBLN1,
LSM7, IFT38, CNOT2, LOXL2, RHBDL1, CTAG2, CCR4, AIPL1, MSH4, MAGI1, SAP30BP, SLCO1C1, TUBAL3, ATP11A, PNMA2, GPD1, CYSLTR1, AZU1, PPP2R2B, SRD5A3, SLC2A4RG, OR2J3, ABCB1

Decreased expression (252):
HTATSF1, SYPL1, FEZ1, CMPK1, FGL1, CPNE3, TIMM22, LTBP1, ATP1B1, PLCG2, NRDC, URI1, KPNA3, NDUFV2, CD19, GLO1, MS4A1, DNAH3, FAM30A, TXNRD1, CD82, CYP2E1, YES1, RALBP1, MACROH2A2,
F5, FGA, C11orf21, EIF1B, ELK1, FGG, ZCCHC24, SERTAD2, CYP4F12, PRDX4, PDCD2, PPP3CB, TNFRSF13B, ARHGEF6, ENTREP3, ILRUN, HOXC11, IPO5, POGK, SIGLEC15, VAV1, C5, BECN1, SRPRB, CSNK2A2,
CD22, C11orf16, CCNB1IP1, ARHGAP22, MARCO, LAT2, CUL4B, MTHFD2, ATP2C1, DLX4, NCAPD2, SS18L2, NR0B2, SAV1, CDKAL1, BAAT, BEST1, LPIN2, SMNDC1, GRHL2, NOX5, ZBTB16, FHL3, PTPN11, HBS1L,
TSPAN32, PRRX2, DEDD, AQP6, VAMP4, PNLIPRP1, PCYOX1L, ZNF778, ANKRD12, ALPL, MYL10, DCLRE1B, ARG1, RAP2C, NDUFA10, SF3B4, CRYGD, PKN2, CLIP3, RAB33A, IDS, SLC66A1, APOH, PLSCR1, SDC4,
RARG, CRP, KCNMA1, PIAS3, CMKLR1, ANKRD36, CCDC6, APMAP, CES1, FXR2, TSPAN8, DLX5, RAP1A, TDO2, MLXIPL, IGFBP1, ARPC5, FGB, KLK14, CSDE1, ACSL4, PTPN2, DSCAM, CNGB3, CXCL13,
EI24, CLK2, SEMA6C, LTA, GMFB, AK5, GMPS, MAP3K8, LINC03124, LAMP2, GFRA3, TBPL1, RPS6KB1, USP24, STK26, LPIN1, CEACAM3, CCKAR, ENPP1, HOXC8, HDAC6, CRLF3, CUL9, HOXC10, ADIPOR2,
STXBP3, ATP5IF1, HOXD10, ERMP1, SPOP, IRAG2, GNB5, GRAMD4, MRPS10, ODC1, PDE7B, ZFAND1, PBX2P1, EVI5, GH2, FBXO42, GDF5, UBOX5, PLEKHA4, ACTR2, AFTPH, TP53TG5, ZIM2, ORM1, TFR2,
ITGB6, UBE2Q1, TM9SF2, GCGR, TEX30, MLPH, STEAP3, KCTD9, CSF1, C8B, UBE2A, MOB1A, ZDHHC13, MYH4, GALNT10, ACTN2, FXYD1, FADS1, KIF21B, DCBLD2, MYL12B, MGAT5, ATP1A1, CTBS, PAK3,
HPX, SERPINA7, SDHB, CCT7, ICAM4, CFHR2, MYCN, SLC18A3, PRRX1, FDFT1, PSME4, FAM171A1, MYL12A, DAG1, CDC42SE1, PRKACA, STMN1, NUDT3, F2, CALB2, PRSS1, HDDC2, SSBP3, NDC1, PTP4A1,
PLCD1, BBC3, PSTPIP2, PROP1, HOXA1, TNF, UTP11, MAFK, EIF4G3, DHPS, CCL19, SNRNP27, SNED1, CEPT1, HABP2, SGK1, GNG5, TGM5, PTPN22, COPS8, CRHR1, COLQ, SP140, PARP1, POP4,
THAP12, TEAD3
